Gene set: CPC006 PC3 6H-bay 11-7821-10.0
Species: Homo sapiens
Database: Enrichr library LINCS L1000 Chem Pert
Set type: genes differentially expressed after treatment with a drug or compound
Resource: https://clue.io/

Up-regulated or higher (115):
- ABCA1 (ATP binding cassette subfamily A member 1)
- ABCA5 (ATP binding cassette subfamily A member 5)
- ABHD2 (abhydrolase domain containing 2, acylglycerol lipase)
- ABR (ABR activator of RhoGEF and GTPase)
- ADD3 (adducin 3)
- ADRA1A (adrenoceptor alpha 1A)
- AJAP1 (adherens junctions associated protein 1)
- AKAP8L (A-kinase anchoring protein 8 like)
- AKAP9 (A-kinase anchoring protein 9)
- ALDOB (aldolase, fructose-bisphosphate B)
- AMT (aminomethyltransferase)
- AMZ2 (archaelysin family metallopeptidase 2)
- ANK1 (ankyrin 1)
- ANKRD12 (ankyrin repeat domain 12)
- APEH (acylaminoacyl-peptide hydrolase)
- APOE (apolipoprotein E)
- ASPHD1 (aspartate beta-hydroxylase domain containing 1)
- ASRGL1 (asparaginase and isoaspartyl peptidase 1)
- ATP11B (ATPase phospholipid transporting 11B (putative))
- ATP2A3 (ATPase sarcoplasmic/endoplasmic reticulum Ca2+ transporting 3)
- ATP2B2 (ATPase plasma membrane Ca2+ transporting 2)
- ATP5MG (ATP synthase membrane subunit g)
- ATXN10 (ataxin 10)
- AZGP1P1 (AZGP1 pseudogene 1)
- BBX (BBX high mobility group box domain containing)
- BRD3OS (BRD3 opposite strand)
- BSPRY (B-box and SPRY domain containing)
- C1orf56 (chromosome 1 open reading frame 56)
- C5 (complement C5)
- CAPRIN1 (cell cycle associated protein 1)
- CASP1 (caspase 1)
- CASP8 (caspase 8)
- CCDC22 (CCC complex scaffolding subunit CCDC22)
- CCL25 (C-C motif chemokine ligand 25)
- CD53 (CD53 molecule)
- CD81 (CD81 molecule)
- CD93 (CD93 molecule)
- CDH3 (cadherin 3)
- CDHR1 (cadherin related family member 1)
- CDV3 (CDV3 homolog)
- CEP97 (centrosomal protein 97)
- CFHR4 (complement factor H related 4)
- CHD5 (chromodomain helicase DNA binding protein 5)
- CIB2 (calcium and integrin binding family member 2)
- CLN3 (CLN3 lysosomal/endosomal transmembrane protein, battenin)
- CNTN1 (contactin 1)
- CRTAP (cartilage associated protein)
- DCT (dopachrome tautomerase)
- DCUN1D4 (defective in cullin neddylation 1 domain containing 4)
- DERA (deoxyribose-phosphate aldolase)
- DIAPH2-AS1 (DIAPH2 antisense RNA 1)
- DICER1 (dicer 1, ribonuclease III)
- DKC1 (dyskerin pseudouridine synthase 1)
- DNAH3 (dynein axonemal heavy chain 3)
- DNAJC4 (DnaJ heat shock protein family (Hsp40) member C4)
- DNAJC9 (DnaJ heat shock protein family (Hsp40) member C9)
- DNMT3L (DNA methyltransferase 3 like)
- DOCK6 (dedicator of cytokinesis 6)
- DPH2 (diphthamide biosynthesis 2)
- DSG2 (desmoglein 2)
- DUX1 (double homeobox 1)
- EP300 (EP300 lysine acetyltransferase)
- EPN2 (epsin 2)
- ERGIC3 (ERGIC and golgi 3)
- ERLIN1 (ER lipid raft associated 1)
- ESR1 (estrogen receptor 1)
- FRS3 (fibroblast growth factor receptor substrate 3)
- GADD45A (growth arrest and DNA damage inducible alpha)
- GBE1 (1,4-alpha-glucan branching enzyme 1)
- GDI2 (GDP dissociation inhibitor 2)
- GLO1 (glyoxalase I)
- GNRHR (gonadotropin releasing hormone receptor)
- HCG4 (HLA complex group 4)
- HEBP1 (heme binding protein 1)
- HLF (HLF transcription factor, PAR bZIP family member)
- HLTF (helicase like transcription factor)
- HNF4G (hepatocyte nuclear factor 4 gamma)
- HSD17B11 (hydroxysteroid 17-beta dehydrogenase 11)
- HSP90B1 (heat shock protein 90 beta family member 1)
- HSPH1 (heat shock protein family H (Hsp110) member 1)
- IFNA2 (interferon alpha 2)
- IGHM (immunoglobulin heavy constant mu)
- INF2 (inverted formin 2)
- INVS (inversin)
- IRS4 (insulin receptor substrate 4)
- KANSL1L (KAT8 regulatory NSL complex subunit 1 like)
- KLHL21 (kelch like family member 21)
- LLPH (LLP homolog, long-term synaptic facilitation factor)
- LOXL1 (lysyl oxidase like 1)
- MBNL1 (muscleblind like splicing regulator 1)
- MELK (maternal embryonic leucine zipper kinase)
- NARS1 (asparaginyl-tRNA synthetase 1)
- NOLC1 (nucleolar and coiled-body phosphoprotein 1)
- NOSIP (nitric oxide synthase interacting protein)
- NPFFR1 (neuropeptide FF receptor 1)
- NREP (neuronal regeneration related protein)
- PHGDH (phosphoglycerate dehydrogenase)
- PLXNA1 (plexin A1)
- POLD4 (DNA polymerase delta 4, accessory subunit)
- PRB1 (proline rich protein BstNI subfamily 1)
- PRKAG2 (protein kinase AMP-activated non-catalytic subunit gamma 2)
- PTK2B (protein tyrosine kinase 2 beta)
- RNF34 (ring finger protein 34)
- RPA2 (replication protein A2)
- SASH3 (SAM and SH3 domain containing 3)
- SMNDC1 (survival motor neuron domain containing 1)
- SOX11 (SRY-box transcription factor 11)
- SYNGR3 (synaptogyrin 3)
- TGFB2 (transforming growth factor beta 2)
- TNFRSF11B (TNF receptor superfamily member 11b)
- UBE2C (ubiquitin conjugating enzyme E2 C)
- UMPS (uridine monophosphate synthetase)
- VIPAS39 (VPS33B interacting protein, apical-basolateral polarity regulator, spe-39 homolog)
- XK (X-linked Kx blood group antigen, Kell and VPS13A binding protein)
- ZNF586 (zinc finger protein 586)

Down-regulated or lower (40):
ABHD17A, AKR1C1, ANAPC5, ATF1, ATP2B1, ATP6V0A1, B4GALT7, BABAM2, BCAR3, CD27, CLDN18, COPE, DLEC1, ELAVL1, EPB41L2, ERG28, FCGBP, GINS2, HAMP, HNRNPH3, IL6ST, IPO4, KRT31, LSR, MAP2K2,
MTMR7, NCR3, NOS3, PDE4DIP, PIGF, PPIA, PPP6R1, PRMT8, PTPRF, RAB3GAP2, SPAG7, STAT5B, TDRD3, TMEM106C, TNFRSF4
